# CTH

Organism: Homo sapiens
Source: Harmonizome dataset LINCS L1000 CMAP CRISPR Knockout Consensus Signatures
Set type: gene perturbation
Association: gene-gene associations by differential expression of gene A following perturbation of gene B
Measurement: gene expression by L1000 assay

cystathionine gamma-lyase. This gene encodes a cytoplasmic enzyme in the trans-sulfuration pathway that converts cystathione derived from methionine into cysteine. Glutathione synthesis in the liver is dependent upon the availability of cysteine. Mutations in this gene cause cystathioninuria. Alternative splicing of this gene results in three transcript variants encoding different isoforms. [provided by RefSeq, Jun 2010] (NCBI Entrez Gene Database, 1491)

Increased expression (249):
PCNA, S100A9, LTF, ELANE, XIC, S100P, MS4A3, TCN1, CLC, S100A12, GABRE, ANXA3, S100A8, PRG2, MPO, OLFM4, AZU1, SLPI, COL4A5, COL15A1, DEFA4, IKBKE, MNDA, CEACAM8, ITGA6,
NACC2, BPI, BASP1, HACD3, MGAM, AKR1B10, CEACAM1, GNA11, RNASE3, DDX21, CITED2, CCP110, ME2, CFD, CTSG, ITPRID2, ITM2A, ALOX5AP, TYMS, CXCL10, CHD7, LCN2, SMC1A, DMD, PHACTR2,
TNC, IL6ST, RNASE2, TRIB3, FLNA, CEACAM6, PI3, WNT5A, ADAM10, PTCH1, GPATCH8, KAT6B, ALOX5, PCLAF, PRTN3, CRISP3, ZMYND11, FERMT1, CXCL5, BAG3, EFEMP1, MECOM, DDR2, KCNN4, FNDC3B,
DLD, CKS2, PFKFB3, ELP1, CSRP3, FBN2, TENT5A, NHERF1, RPS6KA5, GRAMD2B, MAPK6, CD164, CUX1, NIBAN1, SCD5, PKM, YAP1, PER3, DPP8, CXCL11, TOB1, MEIS2, TOX3, LIMCH1, CA2,
CDA, NELL2, PAX6, MNAT1, CHPT1, DMXL2, SRP72, MMP8, GNAQ, SLC7A11, KIF14, TRPC1, TBX3, PLCB4, DCUN1D4, NR4A2, FOXF1, CAMP, COL5A1, HEPH, ATP1A2, HK2, PMP22, GPX2, SLC2A5,
GPM6A, LPAR1, APOBEC3B, KDM6A, CRTC3, ABCA1, GBP1, PPP6C, CTSZ, VBP1, MYLK, LRP4, RIN2, KRT17, MSL2, CSTA, MYO6, TUBA4A, APOBEC3A, KIF20A, MMP2, WAC, ZBTB35, GCA, EPB41L1,
HBEGF, TASOR2, AKTIP, CNN2, CLEC5A, ZEB2, SEC63, PIAS1, GRAMD1B, TNFAIP8, ZMYND8, CPA3, KIF5B, CANX, NQO1, GALNT7, MID1IP1, MANSC1, BRD7, MOCOS, SMC2, TMPRSS4, TGFB2, ADM, LTBP1,
PLAUR, MARCKS, TRIM16, SUB1, SLC12A2, CTSH, RETN, FBLN1, EGR1, SLC75A1, CXCL13, SLC1A3, DIXDC1, RBPMS, PXDN, MAGEA3, UPF3B, CSF2RB, ABCD3, TNFAIP2, TACC1, REV3L, SOX9, PDZD8, PBX1,
MAN2A1, TRAF3IP2, CHD9, CDC42, RNF24, PCBP4, AIM2, WIPF1, SERPINB1, RESF1, KIF1B, GRIA2, COL4A6, DLG1, GBP2, SVIL, HIPK3, AHCYL1, OLR1, NNT, SLC2A3, PGLYRP1, SNX5, SERPINB3, ANP32E,
COMMD10, U2SURP, NSDHL, NCK1, DIO2, FBN1, DKK1, TOP2B, GALNT12, STAG1, GPRC5A, GUCY2C, UBE3C, ZBTB18, HDC, B3GNT2, CD163, CSF3R, TARS1, FGD6, LMAN1, PTER, C3AR1, RAB5IF

Decreased expression (250):
RPS4Y1, EIF5A, TUBB2A, KDM5D, GNAS, EIF1AY, GUCY1A1, ASS1, SPON2, IFI6, CDH1, LAMP3, KRT19, TMSB15A, ADIRF, TSPAN13, GPNMB, RGS4, STK10, AQP1, TSPYL5, BAMBI, TUBA1A, VDAC1, ENPP1,
COLEC12, LAMP5, IFI27, CLDN3, EPCAM, GPR137B, PAPSS2, ACP5, GRB7, LAT2, DDX3Y, BEX1, CRIP1, THBS2, CEP15, GLO1, TRIM8, CALHM2, TUBB2B, HOPX, ADH1B, MLPH, ASPN, APLP2, IGFBP2,
HMGCS1, SNCA, MYH10, FXYD2, ICAM2, AEBP1, NPIPB3, LDB2, CD36, ZSCAN18, FKBP1B, BMP7, ECI2, SERPINB6, AKR7A3, TRIB2, EIF4E2, MDK, ALDH8A1, F12, THBS3, GAS6, GUK1, THY1, ADGRF5,
FKBP11, TARP, BGN, INHBA, TCTA, C1orf115, MEN1, FCN3, PPIB, ENG, BPHL, LCK, OPN3, TMEM176B, ODC1, ANOS1, AHR, CD93, NPY, NUAK1, CMAHP, H1-2, UROD, ETFB, TMEM131L,
SPINK2, GSTZ1, MAOA, FKBP5, FAM3C, BCHE, BZW2, ALDH5A1, EXT1, NUTF2, MCOLN1, BLNK, IL6R, PTN, TDO2, SFTPA2, COG7, SCG5, RAMP1, TMT1A, MBL2, TTC39A, TP53I3, C9, DIO1,
CPVL, PRDX4, SLC1A1, CCN2, TAPBP, CLDN5, KLF6, SNHG32, RGS5, S100A14, SMURF2, CXCL14, USP9Y, TAGLN2, AP2B1, KCNJ8, LPCAT1, C14orf132, SIDT2, HYAL1, SGPL1, TMEM176A, SFTPB, BCR, FGL1,
AQP3, SPINT2, LY86, SDS, DEPP1, GSTO1, SIKE1, SFTPC, GNMT, VGF, NELFE, SFXN3, DEGS1, ALDOB, MSMB, LXN, THBS1, YPEL1, POLR2L, TFR2, CYB5A, PPP1R1A, SDC1, TFPT, RETREG2,
NNMT, MAD1L1, GREB1, GLYAT, ALCAM, OGDHL, RNASE1, MSMO1, MEA1, MXRA7, CLDN7, PSMD13, RFNG, PCSK1, SERPINA3, RAP1GAP2, MELK, CRABP1, P2RX5, EGFL6, NARF, IL13RA2, PLXNA1, ITIH1, TM7SF2,
JUND, CRIP2, FXYD6, APCS, TIE1, FHL1, GALNT11, AKR7A2, UBFD1, NPTX2, PTGIS, DAXX, DCPS, ALB, POLR2D, S100A10, UGT2B4, RNF144A, CPE, RHBDF2, FBP1, IRF7, AMZ2, CASP2, A2M,
ZNF165, AMH, RRAS2, CAPG, HELLS, GPX3, PPFIBP1, DCXR, ITIH3, PHACTR1, RAB17, GIMAP6, ESRP1, ANG, PGAP3, NTAN1, SIGIRR, CUTA, STARD7, FAXDC2, PITPNC1, SST, ARMCX1, PCSK1N, SLC22A1

Link: https://ncbi.nlm.nih.gov/gene/1491
